Set: CPC004 VCAP 24H-promazine hydrochloride-10.0
Species: Homo sapiens
Database: Enrichr library LINCS L1000 Chem Pert
Set type: genes differentially expressed after treatment with a drug or compound
Resource: https://clue.io/

Up-regulated or higher (19):
AASS, ADH5, AOX1, APOE, CDC25B, CHRDL1, CLPX, CTBP2, CTRB2, DIPK2B, DPT, EP400, FKBP1A, GPER1, HIF1A, MSH6, NFIB, TRIM2, ZNF329

Down-regulated or lower (11):
ARHGAP35, CCNC, CLCN7, DUSP1, DUSP3, EED, FOLH1, LRP10, OXCT1, P4HA2, ZNF862
